Set: GSE76425 1 V 7 LENALIDOMIDE HUMAN
Species: Homo sapiens
Database: Enrichr library RummaGEO DrugPerturbations 2025
Study: GSE76425
Set type: genes differentially expressed after treatment with a drug or compound
Resource: https://rummageo.com/

Up-regulated or higher (48):
TCEAL2, GHRL, TMEM229A, RNF180, TOX2, SV2C, COL19A1, CALCB, PDE3B, ABCB1, ZMYND19, CPNE6, KLHL4, PRKD1, PCDHGA4, SGPP2, DPH7, MRPL41, SV2A, SLC49A3, RPH3AL, PRPH2, APOL3, ADRB1, NYNRIN,
GPR132, EHMT1, H2BC26, RBP1, LORICRIN, DMGDH, SPOCK2, ZNF677, CLEC2D, MEI4, CNTNAP3B, CDKN1C, TP63, PNPLA7, NPAS3, NSUN7, ZNF540, KANK3, BCL6B, ADAMTS10, TNFRSF18, CALCA, ARRDC1

Down-regulated or lower (8):
- SAMSN1 (SAM domain, SH3 domain and nuclear localization signals 1)
- MAGEC1 (MAGE family member C1)
- RALGPS2 (Ral GEF with PH domain and SH3 binding motif 2)
- FRZB (frizzled related protein)
- MAGEC2 (MAGE family member C2)
- SLAMF6 (SLAM family member 6)
- NOL4 (nucleolar protein 4)
- FUT8 (fucosyltransferase 8)
